ELMO2
Homo sapiens, CM4AI KOLF21J CRISPRi Gene Perturbation Atlas, Harmonizome

Up-regulated genes (243):
SPMAP1, OR56B2, RNF224, TBPL2, ATOSA, CCL15, SLITRK1, WNT8B, NXPE1, TMEM225B, MAEL, SENP3, HSPB6, GARIN4, CETN2, RASSF10, TGM4, LRRIQ4, DYSF, EIF4E1B, TAF9B, SMYD1, TRIM42, CYP4A22, ACAN,
VTCN1, TWIST1, NUDT18, PGLYRP2, SHD, ACAT2, ZNF335, LRRIQ3, CARNS1, SKOR2, PTPRC, EIF3CL, CFHR2, CMAS, IFITM5, SEL1L2, MYH15, TSPAN19, PSTPIP1, ATG9A, RLIG1, LOC114841035, CA9, SHCBP1L, MAMDC4,
PLA2G10, FOSL2, LAIR1, LRBA, CHCT1, TOR2A, PTGIS, GPR162, SERPINA12, IGFBP5, SHOX2, KHDC3L, IL16, APLNR, KCNMB1, ENDOU, HBA2, CLDN14, HAND2, REP15, SULT1E1, SYT4, WDFY4, APOL5, U2AF2,
APOH, ZNF98, ATP13A5, IL15RA, PNPLA1, TSPAN1, CENPW, DNAI7, RUNX1, NPFFR2, KLHL6, ZNF843, MS4A15, MYO1H, ABCB1, CCR8, EDA2R, HEATR9, PRSS41, TKTL1, CTPS1, ISLR2, ZCCHC3, TEX48, KLRF1,
TOP1, H4C1, ELOA2, ASB15, ATP6V1C2, MATN1, HUS1B, GLRA3, GAB3, AADACL4, CLXN, STYXL2, TDRD7, CYP4F12, ST8SIA1, PTGDR, CD244, UFL1, NMBR, TMEM52B, ZSCAN10, TMEM271, KCNK3, GK5, TDRD9,
HAUS2, NPSR1, COL22A1, RAD51AP2, MFAP5, TCAF2, MTTP, SCAMP2, ERICH3, C11orf87, CP, ASCL2, ENTPD8, CLIP4, UPK3A, PLB1, KCNIP3, SFTPB, PTH2, AGXT2, CHMP2B, SMARCD2, CCDC121, GH2, IMPG2,
ESR1, G6PC3, ZNF567, ASB11, MISP, FOXN4, TTF1, POF1B, PYCR1, TNS4, SPTLC3, SRGAP2B, PBOV1, EFCAB9, FSHR, H2AC11, ASPA, TAS2R50, EMCN, ALOX15B, MCEE, CFHR3, OR5H2, CACNG3, FAM13A,
PITRM1, LMOD2, TOMM20L, FUBP3, POPDC2, GLP2R, ACOX2, CHRNA1, ZSCAN16, MYBPHL, OAS2, KY, RERGL, GPRC5A, BTNL2, PDCD1, CXorf65, PCDHGA3, MDC1, GNLY, CSTL1, BMP3, KLK4, NFATC4, DPF2,
CLIP2, H4C6, KCNJ15, GRB7, CIMAP2, SLCO1C1, AGAP6, INHA, TBX10, OAZ1, ZNF575, MAP3K7CL, GJD3, CDCP2, CNR2, CATSPER3, EDARADD, PROX2, ANKRD2, CAGE1, FAM229A, ANKFN1, ESPNL, SFTPD, RFPL2,
LHX8, BPIFB1, SMG8, NOXO1, FGF17, NOSTRIN, MGAT5, TIGD3, TMEM278, CAPN10, C1orf141, CLDN16, PTPN22, KLHL33, VCL, ZMAT3, GALNT9, ECM1
